AF-12-IW93_1uM
Homo sapiens, Harmonizome dataset NIBR DRUG-seq U2OS MoA Box Gene Expression Profiles

Dose=1uM, 5-(2,4-Dichlorobenzyl)-2-(2-pyridinyl)-4,6-pyrimidinediamine, Hepcidin (LEAP-1) Antagonists;Antianemic;Ferroportin antagonist targeting SLC40A1 (Novartis, 3379829)

Link: https://pubchem.ncbi.nlm.nih.gov/compound/3379829
Set type: drug perturbation
Association: gene-drug perturbation associations by differential expression of gene following drug perturbation
Measurement: gene expression by RNA-seq

Increased expression (123):
RPL37A, MYL6, TIMP1, PPDPF, CIB1, ROMO1, NDUFA11, PIH1D1, RPL38, NDUFB10, COX8A, RPS15, BCAR1, SSR4, YDJC, NDUFS7, ATOX1, HMGA1, KRT17, RPL28, POLR2F, FKBP1A, S100A9, CCT7, NDUFA3,
PGP, RPLP2, MFGE8, NAA10, NDUFB7, ATP5ME, TNIP1, ECI1, TGM2, MYL2, C12orf57, CCL20, ZNRD2, RPL18A, C19orf33, BLVRB, SCAND1, GNG5, EXOSC4, SEC61A1, GUK1, SERP1, LSM7, RPS27, ASL,
UBE2C, NDUFA13, GSDMD, EIF5AL1, RPS5, PTCD1, MFSD2B, CST3, MZT2A, DPM3, DNPH1, LOC112694756, CDC20, TAGLN, TMEM109, SELENON, ATP5F1D, FKBP2, SCRT1, UBB, LMNA, DNAH3, DUSP28, DAG1, DDIT4,
RPN1, TRAF7, MRPS21, MVP, PSMC3, THEM6, NAT14, NDUFA9, COX6B1, DNLZ, MAPKAPK2, MYDGF, FAHD2B, UQCC3, RPL15, NDUFV1, TMEM205, CLPTM1, PFN1, SHANK3, SLC33A2, KRT18, SNRPD2, POLR2I, SEMA7A,
IMPDH1, RNF138, MICOS13, IFITM3, SUN2, SRMS, PLEC, POLR2E, TNNI3, KEAP1, CCL5, ZBTB42, NSUN5, GET3, ZFAND2A, SSNA1, EFHD2, PSMB3, FAM50A, PTPRF, AP2S1, VPS28, SCYL1

Decreased expression (514):
SP100 IDI1 SRSF3 U2SURP TRAF3 FTH1 BOD1 EXOC5 IDH1 BZW1 KLK6 MORF4L1 RHOBTB3 COPB2 AMPH EEF1A1 RPL26 ESCO2 NOL11 SND1 EIF1 COX7A2L RAB22A YWHAQ TRMT10C
HMG20A RRM2 SYCP2 LRRC37B HNRNPLL BCL2L11 GTF3A NREP TPT1 CNBP TYMS VRK2 SETD7 KCMF1 TATDN2 TPM1 HTATIP2 ATP5F1B RPL9 HNRNPF GCFC2 STX7 SRFBP1 SDHD CERS6
BTF3L4 ARMC10 PDIA6 DHRS2 CTR9 RPS3A RINT1 DDX17 NAP1L1 NLRP2B OCIAD1 STX3 MRFAP1 TIMP3 ZC3HC1 CBX1 UHMK1 SNAP23 SUMO1 MCMBP OLA1 ACYP1 PRKAA1 MAGEF1 SLBP
ANP32B FAR1 BORCS7 PEBP1 PAM16 NEFL SRSF9 PRAME KTN1 RBMX2 HBP1 TMED10 RPL12 KIF5B SNN TSPYL5 MRPL37 AEN BEST1 RAD51 XRN2 RFC4 UBE2E3 TUSC3 EIF2B1
TMEM14A COPS2 TIAL1 C1orf52 PDLIM3 EID2 EIF4G2 MCM3 RPL7 NDN COMMD7 MAGED1 ARL6IP1 STMN1 MRPL33 DERA CDK2AP1 RNASEH2B WASHC2A RHOA PPP2CB SEC24D BTBD1 SCFD2 SPG21
RBBP8 ATP6AP2 RAN CMTM8 HNRNPAB SMC4 PDCD6IP BROX SIRAL2 NONO PFN2 YBX3 ZXDC WRNIP1 PUM2 FSTL1 COG2 CCT2 IRF2BP2 TCEA1 CENPS-CORT ARPP19 PDCD10 SPARC ATP5PB
UBTD2 MFN1 FEN1 HDAC1 CNRIP1 CAV1 SNRNP27 TXNL1 RPS8 RNF11 OSTC NCKAP1 ERH NSMCE3 ZNF106 LPIN2 EPS15 HSD11B1L ZNF22 UBE2A RNASE7 PRPSAP2 ZNF32 WTAP GLO1
MCUB TAF7 FUCA2 PRKAB1 TMSB4X CSDE1 ACADM SET HMGN3 MOGAT1 GLRX5 TYW3 RPS4X UGP2 NAA20 TAF9 STRADA KLHL12 CAPN2 CBFB OSBPL9 CDC42 MAPK6 CHCHD1 PMPCB
COMMD6 COA4 PPP1CC YY1 VAMP7 C11orf98 PCLAF ADAMTS6 SAMD11 ITGB1BP1 YBX1 CEP57 GOLPH3L PCNP COPA ITCH BTN2A1 RPS6 RCAN3 PXMP2 POLE4 CTNNA1 PLAA MAN1A2 CYCS
ARID1B CLTC LSM5 TRIM37 IFT22 CDKN2C AGPAT1 GLCE EXT1 RHEB SMIM8 EIF5B ZXDB GNB1 RPRD1B CASC3 RHOB AURKA TRIM39 USP14 USP39 MRPL9 GPBP1 GINS2 LMAN2L
EIF1AX NUDCD2 TOMM70 ACTG1 LTAP1 FZD6 RELL1 DDX5 EPB41L1 FBXO9 CALM2 ADAM9 NOL10 PARP1 DENND4C CCDC127 ACKR3 DTD1 BLMH UBE2G1 TFDP2 FAM204A HINT3 HNRNPC UGDH
DNAJA1 EEF1E1 KHDRBS3 AZIN1 DNAJA2 COX17 NDUFA1 RPL23 ACBD7 MAPKAPK5 CDK4 GMFB PIGH CHML ATP2A2 MTPN TMEM98 MAGEA11 WDR82 MTHFD2 MAGEA3 CBX5 AVPI1 MCL1 CNN3
NDUFAB1 MED20 RPS6KB1 CDC6 MAP7D3 TNKS DCAF4 TSPAN3 EIF2S2 PIP5K1A RBM3 COA5 DDIAS BZW2 SLC25A3 PIGO PAPSS2 POTEF RAD54L TMX2 CCDC50 RTN4 OGT MPPE1 PRNP
PBX3 COMMD3-BMI1 ORC6 BTN3A3 ADA ATG10 PPARG ATP6V1G1 CUL2 EPDR1 TPD52 C8orf58 TPST1 CYB5A HMGN1 HJURP SETD2 WDR33 PRKD1 RAB31 CHST12 AGTPBP1 HAUS8 CDC42EP3 PRDX1
UMAD1 SLU7 HIF1A SGF29 FHL2 PINK1 DDX42 ATP5F1C RAPGEF2 PDCD2 PNMA1 TCTA ARL3 PCCB CROT DENND5A TMEM203 STAU1 CBX3 MAP3K3 PPA1 SALL2 ABHD10 SRSF2 CNIH1
COPB1 USP30 SLC25A24 STARD7 METTL9 PITPNB MRPL20 MAGEA12 HOXB7 GID8 ACTL6A GABARAPL2 RIN3 GPN1 TEFM HINFP SNX7 LRP12 CAP1 PURB RWDD2B KHDRBS1 SERPINE2 TMSB10 RPF2
OXCT1 PKIB TAF5L DENND5B NBEAL1 DEPDC1B ANXA5 SPCS1 USP42 RAD51C SRSF10 S100A10 CCNG2 TMED2 DEK RPS23 FYCO1 PCDHB11 MRS2 TRIM68 DYRK1A ADGRA3 PRIM2 ABCC4 MAP1B
AOX1 HSPA1A CPA4 HNRNPA2B1 TMPO TIMM23 GDAP2 ACAA2 SF1 PABPC4 VBP1 GPC4 PFDN1 TPD52L1 DAZAP2 ARHGEF39 VPS26A TMEM170A MUSK RAB5IF NEMP1 RBM7 ZNF691 PRPF4 ZNF84
DCP2 ATP6V1E1 GRSF1 NCK2 GLS2 EPS15L1 UBE2L6 PPIF CTCF ENSA PPP1R21 STYXL1 SARAF EIF3L ARID1A SNX1 SLC30A3 CTPS1 RPL27A VPS41 FKRP ZNF747 CMTM4 HPS4 MAGEC1
HPS5 PRDX3 SOD1 MORF4L2 ZNF655 FAM149B1 GZF1 TMEM218 COPS8 VDAC1 ATG3 YAP1 ERBIN CDV3 SVBP WDFY3 PLK2 RALGAPB DHRS7 PIM3 PTBP3 DUSP12 RNF41 CYLD SNIP1
FKBP3 NADK2 EIF2AK2 EIF2AK1 PRKRIP1 ZNF410 TIFA COX14 CUL1 OSBPL10 SART3 SKP1 TOMM5 HPS3
